Organism: Homo sapiens
Source: Enrichr library LINCS L1000 Chem Pert
Set type: genes differentially expressed after treatment with a drug or compound
Resource: https://clue.io/

Up-regulated or higher (52):
- ABR (ABR activator of RhoGEF and GTPase)
- ACOX1 (acyl-CoA oxidase 1)
- ALDH7A1 (aldehyde dehydrogenase 7 family member A1)
- ANKMY1 (ankyrin repeat and MYND domain containing 1)
- APOE (apolipoprotein E)
- APOOL (apolipoprotein O like)
- ARHGAP28 (Rho GTPase activating protein 28)
- ART3 (ADP-ribosyltransferase 3 (inactive))
- BAX (BCL2 associated X, apoptosis regulator)
- BCL6 (BCL6 transcription repressor)
- BCLAF1 (BCL2 associated transcription factor 1)
- C10orf95 (chromosome 10 open reading frame 95)
- CAT (catalase)
- CCKBR (cholecystokinin B receptor)
- CCNA1 (cyclin A1)
- CCNA2 (cyclin A2)
- CDK10 (cyclin dependent kinase 10)
- CLCN7 (Cl-/H+ antiporter 7)
- COCH (cochlin)
- COL18A1 (collagen type XVIII alpha 1 chain)
- CYP2A7 (cytochrome P450 family 2 subfamily A member 7)
- DAPK1 (death associated protein kinase 1)
- DHRS7 (dehydrogenase/reductase 7)
- DNAH3 (dynein axonemal heavy chain 3)
- EDA (ectodysplasin A)
- EDNRA (endothelin receptor type A)
- FBXO24 (F-box protein 24)
- GADD45A (growth arrest and DNA damage inducible alpha)
- GHR (growth hormone receptor)
- HNF4A (hepatocyte nuclear factor 4 alpha)
- HTR5A (5-hydroxytryptamine receptor 5A)
- KIF18B (kinesin family member 18B)
- KLK13 (kallikrein related peptidase 13)
- LAMA3 (laminin subunit alpha 3)
- LHX1 (LIM homeobox 1)
- LMAN1 (lectin, mannose binding 1)
- MAP3K4 (mitogen-activated protein kinase kinase kinase 4)
- MELK (maternal embryonic leucine zipper kinase)
- MMP1 (matrix metallopeptidase 1)
- NHLRC2 (NHL repeat containing 2)
- NR0B1 (nuclear receptor subfamily 0 group B member 1)
- NR0B2 (nuclear receptor subfamily 0 group B member 2)
- NR4A2 (nuclear receptor subfamily 4 group A member 2)
- NUDCD3 (NudC domain containing 3)
- NUDT7 (nudix hydrolase 7)
- PAGR1 (PAXIP1 associated glutamate rich protein 1)
- PPIB (peptidylprolyl isomerase B)
- PTMA (prothymosin alpha)
- PTPN21 (protein tyrosine phosphatase non-receptor type 21)
- PTPRF (protein tyrosine phosphatase receptor type F)
- TEDC2 (tubulin epsilon and delta complex 2)
- ZNF862 (zinc finger protein 862)

Down-regulated or lower (62):
- ARHGAP33 (Rho GTPase activating protein 33)
- SFN (stratifin)
- EP300 (EP300 lysine acetyltransferase)
- BECN1 (beclin 1)
- FGA (fibrinogen alpha chain)
- APBB2 (amyloid beta precursor protein binding family B member 2)
- CRYZ (crystallin zeta)
- DTL (denticleless E3 ubiquitin protein ligase adapter)
- TSPAN4 (tetraspanin 4)
- DNAJC4 (DnaJ heat shock protein family (Hsp40) member C4)
- CCDC81 (coiled-coil domain containing 81)
- SGF29 (SAGA complex associated factor 29)
- HEMK1 (HemK methyltransferase 1, mitochondrial release factors N(5)-glutamine)
- BMP4 (bone morphogenetic protein 4)
- EBP (EBP cholestenol delta-isomerase)
- CTNNAL1 (catenin alpha like 1)
- GPR137 (G protein-coupled receptor 137)
- ALX3 (ALX homeobox 3)
- SH3BP5 (SH3 domain binding protein 5)
- NCK2 (NCK adaptor protein 2)
- CD81 (CD81 molecule)
- DMAC2L (distal membrane arm assembly component 2 like)
- LINC01565 (long independently transcribed non-coding RNA 1565)
- FHL2 (four and a half LIM domains 2)
- DBP (D-box binding PAR bZIP transcription factor)
- AP2S1 (adaptor related protein complex 2 subunit sigma 1)
- DNAH17 (dynein axonemal heavy chain 17)
- ANKRD12 (ankyrin repeat domain 12)
- JPT2 (Jupiter microtubule associated homolog 2)
- CDHR1 (cadherin related family member 1)
- B3GALT1 (beta-1,3-galactosyltransferase 1)
- GPR65 (G protein-coupled receptor 65)
- CYFIP2 (cytoplasmic FMR1 interacting protein 2)
- APOA1 (apolipoprotein A1)
- ABCE1 (ATP binding cassette subfamily E member 1)
- HLA-DOA (major histocompatibility complex, class II, DO alpha)
- CLN3 (CLN3 lysosomal/endosomal transmembrane protein, battenin)
- ERLIN1 (ER lipid raft associated 1)
- ARHGEF7 (Rho guanine nucleotide exchange factor 7)
- NMT1 (N-myristoyltransferase 1)
- CCNH (cyclin H)
- ARHGAP25 (Rho GTPase activating protein 25)
- GHITM (growth hormone inducible transmembrane protein)
- CSNK2A1 (casein kinase 2 alpha 1)
- TMCO1 (transmembrane and coiled-coil domains 1)
- DPF2 (double PHD fingers 2)
- PUM2 (pumilio RNA binding family member 2)
- GRIN1 (glutamate ionotropic receptor NMDA type subunit 1)
- PRDX6 (peroxiredoxin 6)
- NUSAP1 (nucleolar and spindle associated protein 1)
- ACTN4 (actinin alpha 4)
- RFX5 (regulatory factor X5)
- CASKIN2 (CASK interacting protein 2)
- AASDHPPT (aminoadipate-semialdehyde dehydrogenase-phosphopantetheinyl transferase)
- IL16 (interleukin 16)
- USP14 (ubiquitin specific peptidase 14)
- L1CAM (L1 cell adhesion molecule)
- BBIP1 (BBSome interacting protein 1)
- HBB (hemoglobin subunit beta)
- ARID5B (AT-rich interaction domain 5B)
- CACNA1I (calcium voltage-gated channel subunit alpha1 I)
- APEH (acylaminoacyl-peptide hydrolase)

Gene list: CPC009 HEPG2 6H-vorinostat-10.0
